Organism: Homo sapiens
Source: Harmonizome dataset CM4AI KOLF21J CRISPRi Gene Perturbation Atlas
Set type: gene perturbation
Association: gene-gene perturbation associations by differential expression of gene A following perturbation of gene B
Measurement: gene expression by RNA-seq

Increased expression (223):
GPR55, TMEM52B, TMPRSS13, SP7, SLC23A3, CREB3L3, LPO, LMO1, RIMBP2, SULT2A1, DCAF4L1, IL22RA1, DQX1, DLX5, TMPPE, ORM1, LMX1A, SHE, LAMB4, TTLL8, MAGED4, STING1, FABP1, AMTN, BICC1,
DDN, GAD2, CD14, AIRE, SUMF1, CABP4, ACY3, UGT1A9, DNASE1L3, KRT20, OLIG3, TMEM71, MS4A18, ASB10, OR1L8, RGPD3, C9orf152, TDRD6, GNAT3, ANKRD34A, SLC28A3, GIMAP8, SSTR5, ADH1B, ASB14,
AP3D1, MS4A4E, VWA5B2, C17orf114, TMIGD1, SPRR2D, CYP2C9, TMPRSS6, TSPAN1, GATA5, LRRC73, FMR1NB, MYH7, C3AR1, PRR20G, TMDD1, CIMAP1B, GLYATL1B, MAJIN, FREY1, DIPK1C, G6PC1, LORICRIN, PIWIL1, SLC12A3,
GDF10, AKAP6, WEE2, FOXL1, SIX6, TMPRSS11F, LAPTM5, FAM90A26, NYAP2, SLC22A11, PRB1, IL12RB1, TLR7, CYP3A4, MSX2, UROC1, CATSPER1, OR7C1, TUBA3E, C1orf87, FGF21, CIDEA, SLC7A4, CARNS1, TP53AIP1,
TIGIT, SLC17A2, TRIML1, RHAG, CD8A, CPA1, ARL13A, NUTM2F, CLEC18B, HSPB9, SCGB1A1, PRSS54, KCNA7, ACSM5, OTC, NGB, TBC1D28, C9orf50, VAX1, AKR1B15, LCNL1, C11orf16, SERPINA2, OR52N4, CPA4,
TTC9B, CDH10, PAGE4, PHACTR3, STAP1, LOC102724877, IL40, CHI3L1, MAGEA12, HHATL, OR9A4, UNCX, DBH, WFDC11, ANKRD66, NANOGNB, SLC22A24, CYP4F22, FGF3, ARHGAP40, DNAJB7, TTLL3, HLA-DQB1, TMPRSS5, CRYBG3,
LIX1, SLC60A1, SLC31A2, CKAP4, GTPBP3, PIGA, SHISAL2A, RHBDL3, CMTR2, CENPQ, YWHAZ, NALCN, LINC02610, RSRC2, FNDC10, MYG1, NEBL, POLR1B, B3GALT5, ELL2, ANKRD2, MIA2, LDAH, F2, BROX,
HCN2, DYRK4, ADPRH, FCER1G, DGCR6, SPAG6, SLC35D3, ADTRP, ANAPC16, TMEM154, NAMPT, SLC9A9, MID1, ZNF808, TMTC2, GTPBP4, HERC5, TBCCD1, GPR39, VTA1, DYNC1LI2, MAGI1, ACRV1, DENND4A, TM9SF2,
SLC7A6OS, TTLL1, EFCAB11, TUBB2B, RBBP5, FAM24B, PTGR1, COMMD10, TNC, OXNAD1, MMP25, DIAPH1, NRXN3, AFG1L, ZNF766, MERTK, HARS2, NKX1-2, SUPT6H, AP3M2, H3-3B, SEL1L, KRT19

Decreased expression (94):
GPR18, PLGLB1, NLRP1, SPNS2, SERPIND1, NAT16, ADAM21, PCDHGA11, CLDN14, C5AR2, CXCL2, BTBD19, EVPL, CILP2, SOX9, KLHL34, LRG1, PCDHB10, AKR1C1, UBE2U, LTB, AKR7L, LCT, TF, ARMH2,
NECTIN4, EMP1, MAB21L2, NYX, GPR12, PLA2G2A, MEIOSIN, ATOSA, SLC5A11, ATG9B, NUP155, NRG2, PPP1R2, CD52, TTLL10, GBX1, TERF1, TNFRSF11B, POU5F1, VSTM2B, MST1R, RTRAF, ACER2, PAIP2, INTS8,
GARIN5A, MRPL36, PPIC, RBBP7, CA7, GIPR, SCG3, TRIP6, ASB13, KRT8, SAP130, AHSA1, CDKL4, TMEM254, NRSN1, KCNRG, GPRIN2, NPAP1, STXBP3, HP1BP3, DAP, SPINK1, PCDHB14, CD24, STMN3,
ITCH, VIPR1, DBR1, OSBPL2, TSPAN3, USP51, DDTL, ENPP3, ECE1, DOT1L, VDAC2, LAMC2, VEGFA, SBNO2, RYR1, SLC30A3, ING5, LLPH, IGHMBP2

Gene set: JMJD6
jumonji domain containing 6. This gene encodes a nuclear protein with a JmjC domain. JmjC domain-containing proteins are predicted to function as protein hydroxylases or histone demethylases. This protein was first identified as a putative phosphatidylserine receptor involved in phagocytosis of apoptotic cells; however, subsequent studies have indicated that it does not directly function in the clearance of apoptotic cells, and questioned whether it is a true phosphatidylserine receptor. Multiple transcript variants encoding different isoforms have been found for this gene. [provided by RefSeq, Jul 2008] (NCBI Entrez Gene Database, 23210)
